Organism: Homo sapiens
Source: Enrichr library L1000 Kinase and GPCR Perturbations
Set type: genes differentially expressed after knockdown, knockout, mutation or overexpression of the named gene
Resource: https://clue.io/

Up-regulated or higher (300):
ABL2, ADAM20, ADAM5, ADAMTSL4, ADRA1A, AFF2, AGO4, AKAP13, AP4S1, APAF1, ARHGAP1, ARHGAP10, ARHGEF38, ART1, ASCL3, ATF7, ATG10, B3GNT4, BAIAP2, BAIAP2L2, BCL2L10, BMP1, BMP3, BTN2A2, BTN2A3P,
C1orf159, CACNA1F, CACNA1G, CACNA1H, CADPS, CAV3, CCDC87, CD101, CDC42EP2, CDH9, CEACAM4, CEP104, CEP170B, CEP350, CHRNA1, CHRNB3, CHRND, CHST3, CLCN5, CLDN15, CLK3, CLOCK, CLTCL1, CNOT4, CNOT9,
COX10, CPLANE2, CRHR2, CRYBG2, CTAGE1, CTC1, CTIF, CYLC1, CYLC2, CYP7B1, DAB1, DCHS2, DDX28, DHRS12, DKFZP434A062, DMPK, DNAJA4, DNAJC16, DNAJC28, DOCK5, DRD2, DRICH1, DRP2, EDC4, EDN2,
EFR3B, EIF5B, ELAC2, ENGASE, EPS15L1, ERAP1, ERCC2, EVI5, EXTL1, FAM66D, FBP2, FBXO22, FER1L4, FGF6, FLJ11292, FOXC2, FRMD4B, FRMPD1, FSCN3, FSTL4, FUT4, GABRQ, GCK, GDAP2, GJA9,
GNAT2, GOLGB1, GOSR2, GPR12, GPR173, GRM2, GSN-AS1, GTPBP1, GUCY1B2, GYS1, H1-6, H2BC15, H3C12, HCG4, HCG4B, HERC2P3, HGH1, HIF3A, HOXB9, HR44, HSF2BP, HTR1D, IL22, JPH2, KDM4A,
KHDRBS2, KIAA1549L, KIR3DX1, KLHL18, KLHL22, KLHL35, KPNA6, KRT33B, KRT38, LCOR, LHCGR, LINC01558, LLGL1, LMTK1, LMX1B, LOC100130741, LOC100131825, LOC284244, LOC730227, LOXL3, LPAL2, LRAT, LY6G6E, MACO1, MADCAM1,
MAN1A2, MARK1, MAST2, MBD5, MEAK7, MED25, MFAP3L, MID2, MIF, MLN, MLYCD, MON2, MPL, MPP2, MPP3, MRTFA, MYO7A, MYO7B, MYOD1, N4BP2L1, N4BP2L2-IT2, NCBP3, NCLN, NEUROD4, NEUROG3,
NKX2-5, NOS1, NPC1L1, NPY2R, NR6A1, NRL, NRP2, NSUN7, NTRK3, ODAD2, OPRD1, OR10J1, OR12D2, OR12D3, OR2F1, OR2H2, OR5I1, OR7E156P, OSBPL7, OTUD4, PCDHA2, PCDHA6, PFKFB4, PHLDB1, PHLPP2,
PIAS1, PIWIL2, PLA2G2E, PLAC4, PLEKHG3, PMFBP1, POP1, PPME1, PPP1R10, PPP1R12A, PRDM11, PRDM5, PRKCD, PRMT2IP, PRO2964, PROP1, PRSS53, PSG1, PSG11, PSG4, PSG7, PTCH2, PVR, PVT1, QSER1,
RAPSN, RARB, RAX, RCVRN, RDH8, RNF8, ROCK1, RPL7, RSU1, RUNX2, RUSC2, SCAND2P, SCN10A, SCN11A, SH3TC2, SIGLEC6, SLC22A14, SLC24A2, SLC28A2, SLC2A4, SLC39A9, SLC5A7, SLC6A20, SLCO5A1, SMG6,
SOS2, SP3P, SPAM1, SPART, SPMAP2, SPPL2B, SPTBN5, STXBP6, SYNGR4, TAAR2, TAAR5, TAF6L, TCP11L1, TECPR2, TEX13A, TEX13B, TLL2, TNK1, TPSG1, TRAF6, TRIM10, TRPV5, TSSK1B, TULP2, TXNRD3,
UBA6, UBOX5, UBR4, UBXN2B, ULBP1, URB1, VIPR2, VPS13B, VWA7, WRNIP1, XCR1, YIPF4, ZC4H2, ZFHX2, ZKSCAN3, ZMAT5, ZNF267, ZNF287, ZNF324, ZNF343, ZNF516, ZNF672, ZNF8, ZNHIT2, ZZEF1

Down-regulated or lower (300):
PIN4, KCNC4, ATN1, LIM2, KRT83, LOC400084, PPIA, NINL, ZP2, KIF24, UTF1, BTF3P11, RPL19, MAPRE3, CDC40, CABP1, OAZ3, PPIL6, RPS18, CALM3, RAB40C, STMN3, PNMA3, CENPO, APC2,
RPL7A, GNAI3, NUDT13, LRRC23, ACSM1, MRPS16, CAB39L, HPCAL4, CYP2A7P1, TRNAU1AP, KCNH1, MYBPC3, PGK2, TCF3, RPS13, NEURL1, FBXO24, RPS24, MAP3K12, PSD, RPS20, TUBA8, TTLL3, SRP9, CAMKK2,
USP39, ANGEL2, RPS16, CORT, NGB, LTB4R2, RPSA, KCNC2, SAMD14, OTUD7B, ITFG2, C14orf93, WBP11, KCNJ9, CDKN2D, PLAAT2, RPL27, SNRNP35, SOCS1, HMHB1, FKBP8, IGBP1, GDF15, NABP2, NR2E3,
MAPKAPK5-AS1, SPAG8, HAB1, HDAC6, UGDH, TBX4, DUS4L, GRAP, CDK7, ZNF646, OCLM, GFER, RPLP0, FAABTP, RIBC2, SETDB1, DNAJC4, POU6F1, NDUFA1, VPS33A, PRKAA2, SMARCD1, TBX1, DPY19L1P1, PHTF2,
RAB7A, RPL41, DTX3, KCNK7, ELK4, RHEB, KLK15, ARL3, SCN1A, GLE1, SEMA6B, LBX1, TRMO, MIR9-1HG, EXOSC1, CNOT8, POLH, CEP152, PCDHGC3, LINC00474, DOC2A, KHDRBS1, PDCD2, AGER, SNW1,
NONO, ST6GAL1, SLC24A1, RPS28, GABRD, MOGAT2, HNRNPF, CRACDL, PMS2P2, KANK3, AMBP, SCN2A, HMGN2, RPL13A, SPATA31F2P, GOLGA2P5, YJU2, ALKBH4, HNF1A, TNXB, KRT3, CIZ1, SEC14L4, MUTYH, USP49,
ATAD5, AMOT, MTSS2, LOC100288594, SNX3, PNPLA2, CHTOP, TPT1, ARSD, RPS4X, FUT5, IRAK4, GGTLC1, MCM3AP, EFCAB6, LMAN2, GDAP1L1, DHFR, GHSR, TTC21B, PIN1P1, SHBG, DCAF15, TNK2, SLC66A1,
PKD1, ACVR1B, ATXN2L, P2RX2, TTC38, RPL9, CHKA, RPL35A, SCNN1A, IGH, GJA8, AVPR2, RPL30, SSTR5, TADA3, SLC38A2, RTEL1, FGF17, CABP2, USP22, RAD17, RPS19, IAPP, LPGAT1, KCNQ2,
ONECUT1, LOC79999, PRDX6, ARSL, WDCP, PRKCSH, ACAD10, SLC6A11, ERBB3, BAIAP3, LINC01963, TRIM3, RPS12, ACTL6B, RAD52, RPL14, NDUFAF5, CROCCP3, PROC, STEEP1, KIF25, NCAPH2, MAFK, WFDC8, GTSE1,
TPPP, FBXL18, NEIL3, GPATCH4, EHMT1, GRIN2B, CCHCR1, FUT7, CDC7, MXD3, MTMR14, ARHGAP33, KATNA1, TINF2, CBX8, ANKMY1, GRIN2C, SERPINF2, H6PD, PTMS, CHRD, MAP2K7, CYP4F8, LILRA3, PCNA,
ADAMTS8, MMP17, TRPV6, RPL23A, RPS29, AFDN, CCDC144A, KHDC4, RPS23, RBBP9, SLC30A5, SPN, TIMM8A, CACNA1I, PLD2, SIRT5, GUCA1B, TMEM151B, SUMO1, INSRR, MRPS14, RPS3A, OPRL1, FGF22, BRSK2,
RPL24, LRRC75B, POLR2D, PPWD1, BTF3, GBX2, CPLX2, LRRN2, MAST1, RPL32, CLSTN3, PPP6R2, SRRT, ZBED8, ZNF384, IFT25, WNT8B, JPH3, COG2, SLC12A9, DNAJC9, AFF3, MYH15, S100A5, HUWE1

Gene list: CDK7 knockdown 96h A549
